Organism: Homo sapiens
Source: Enrichr library LINCS L1000 Chem Pert
Set type: genes differentially expressed after treatment with a drug or compound
Resource: https://clue.io/

Up-regulated or higher (30):
- ACAT2 (acetyl-CoA acetyltransferase 2)
- ALDH1B1 (aldehyde dehydrogenase 1 family member B1)
- ATP6V0A2 (ATPase H+ transporting V0 subunit a2)
- BTD (biotinidase)
- CD4 (CD4 molecule)
- CDK10 (cyclin dependent kinase 10)
- DYNC1LI2 (dynein cytoplasmic 1 light intermediate chain 2)
- EDA (ectodysplasin A)
- EPS8 (EGFR pathway substrate 8, signaling adaptor)
- GUCY1B2 (guanylate cyclase 1 soluble subunit beta 2 (pseudogene))
- IFT122 (intraflagellar transport 122)
- IGFBP3 (insulin like growth factor binding protein 3)
- KATNA1 (katanin catalytic subunit A1)
- KHDRBS1 (KH RNA binding domain containing, signal transduction associated 1)
- KLHL35 (kelch like family member 35)
- LAMP2 (lysosome associated membrane protein 2)
- LETM1 (leucine zipper and EF-hand containing transmembrane protein 1)
- LMO4 (LIM domain only 4)
- LSM14A (LSM14A mRNA processing body assembly factor)
- NPBWR2 (neuropeptides B and W receptor 2)
- NR0B1 (nuclear receptor subfamily 0 group B member 1)
- NR3C1 (nuclear receptor subfamily 3 group C member 1)
- PID1 (phosphotyrosine interaction domain containing 1)
- PIK3R3 (phosphoinositide-3-kinase regulatory subunit 3)
- PIN1P1 (peptidylprolyl cis/trans isomerase, NIMA-interacting 1 pseudogene 1)
- PMP22 (peripheral myelin protein 22)
- REEP4 (receptor accessory protein 4)
- SRCAP (Snf2 related CREBBP activator protein)
- TCF20 (transcription factor 20)
- ZNF862 (zinc finger protein 862)

Down-regulated or lower (77):
POLD4, LINC00574, DNAJC9, TMEM258, DUSP4, FBXO11, RAB21, ASGR1, ASGR2, IFT81, PREPL, GFAP, EIF5A, SYNGR3, USP14, MISP, APOC4, SHB, ZSCAN5A, CEP135, UBE2J1, IDUA, NFIL3, CCDC91, NAV2,
STAT5B, CCDC15, IGFALS, PHC1, HBB, CTRB2, DPM2, ARHGAP33, LOC100287483, NUP133, CDC14A, CRB1, LRCH1, ZDHHC6, WWOX, LINC01565, DNAH3, AP3S2, HNRNPA3, EP300, BTBD3, TUBB6, CD24, LPCAT4, BNC2,
FOSL1, PTGDR, GHITM, ERAP1, KDSR, ANK2, NRP1, HLA-DMA, RUSF1, HLF, CDK1, CDHR1, ABHD6, AMIGO2, BRCA2, DEGS1, CLN3, CRBN, ERGIC3, DNAJC6, BCL7A, TMCO1, APBB2, NRG1, AREG,
ALG12, CD47

Gene list: CPC017 PHH 24H-thm-i-94-10.0
